Set: CA-98-SW47_0.01uM
Species: Homo sapiens
Database: Harmonizome dataset NIBR DRUG-seq U2OS MoA Box Gene Expression Profiles
Description: Dose=0.01uM, Cilostazol, Phosphodiesterase III Inhibitors targeting PDE2A (Novartis, 2754)
Link: https://pubchem.ncbi.nlm.nih.gov/compound/2754
Set type: drug perturbation
Association: gene-drug perturbation associations by differential expression of gene following drug perturbation
Measurement: gene expression by RNA-seq

Increased expression (9):
GINS2, PPDPF, CTSA, TPM2, PSMD12, C19orf33, PINX1, UBB, RPLP0

Decreased expression (10):
- KMT5A (lysine methyltransferase 5A)
- YWHAH (tyrosine 3-monooxygenase/tryptophan 5-monooxygenase activation protein eta)
- RNASEH1 (ribonuclease H1)
- ETFA (electron transfer flavoprotein subunit alpha)
- RIPOR2 (RHO family interacting cell polarization regulator 2)
- ARF6 (ARF GTPase 6)
- BTG2 (BTG anti-proliferation factor 2)
- HDAC2 (histone deacetylase 2)
- SMAGP (small cell adhesion glycoprotein)
- IER5 (immediate early response 5)
